Organism: Homo sapiens
Source: Enrichr library LINCS L1000 Chem Pert
Set type: genes differentially expressed after treatment with a drug or compound
Resource: https://clue.io/

Up-regulated or higher (87):
- ABHD2 (abhydrolase domain containing 2, acylglycerol lipase)
- NPDC1 (neural proliferation, differentiation and control 1)
- CCN1 (cellular communication network factor 1)
- AOC1 (amine oxidase copper containing 1)
- KIF5C (kinesin family member 5C)
- SNAP25 (synaptosome associated protein 25)
- SYNJ2 (synaptojanin 2)
- SPTBN1 (spectrin beta, non-erythrocytic 1)
- ERBB3 (erb-b2 receptor tyrosine kinase 3)
- RIOK3 (RIO kinase 3)
- IRS2 (insulin receptor substrate 2)
- BID (BH3 interacting domain death agonist)
- HMGA1 (high mobility group AT-hook 1)
- SMAD3 (SMAD family member 3)
- COL10A1 (collagen type X alpha 1 chain)
- CHGB (chromogranin B)
- CXCL1 (C-X-C motif chemokine ligand 1)
- AXL (AXL receptor tyrosine kinase)
- RSRP1 (arginine and serine rich protein 1)
- MAGEA3 (MAGE family member A3)
- ITGB5 (integrin subunit beta 5)
- CLDN10 (claudin 10)
- ALOX5AP (arachidonate 5-lipoxygenase activating protein)
- ALDH1A2 (aldehyde dehydrogenase 1 family member A2)
- LAMB3 (laminin subunit beta 3)
- TMC5 (transmembrane channel like 5)
- MAGEA6 (MAGE family member A6)
- GSN (gelsolin)
- LRP10 (LDL receptor related protein 10)
- LCN2 (lipocalin 2)
- HNRNPD (heterogeneous nuclear ribonucleoprotein D)
- PDLIM4 (PDZ and LIM domain 4)
- GABARAPL1 (GABA type A receptor associated protein like 1)
- TM4SF1 (transmembrane 4 L six family member 1)
- APOD (apolipoprotein D)
- GAGE3
- S100P (S100 calcium binding protein P)
- G0S2 (G0/G1 switch 2)
- RB1CC1 (RB1 inducible coiled-coil 1)
- TMPRSS3 (transmembrane serine protease 3)
- TNFAIP2 (TNF alpha induced protein 2)
- AGTR1 (angiotensin II receptor type 1)
- MT1X (metallothionein 1X)
- LOC100272216
- MAMLD1 (mastermind like domain containing 1)
- ISG20 (interferon stimulated exonuclease gene 20)
- MARCKS (myristoylated alanine rich protein kinase C substrate)
- DST (dystonin)
- TCN1 (transcobalamin 1)
- DKK1 (dickkopf Wnt signaling pathway inhibitor 1)
- AKAP12 (A-kinase anchoring protein 12)
- ZNF586 (zinc finger protein 586)
- JMJD1C (jumonji domain containing 1C)
- ZFPM2 (zinc finger protein, FOG family member 2)
- MACF1 (microtubule actin crosslinking factor 1)
- MAP1B (microtubule associated protein 1B)
- CST1 (cystatin SN)
- MT1G (metallothionein 1G)
- GSTZ1 (glutathione S-transferase zeta 1)
- INHBA (inhibin subunit beta A)
- WDR45 (WD repeat domain 45)
- DUSP6 (dual specificity phosphatase 6)
- ELF3 (E74 like ETS transcription factor 3)
- MAFF (MAF bZIP transcription factor F)
- LPIN1 (lipin 1)
- SYT1 (synaptotagmin 1)
- INPP1 (inositol polyphosphate-1-phosphatase)
- VCL (vinculin)
- SATB1 (SATB homeobox 1)
- GCNT3 (glucosaminyl (N-acetyl) transferase 3, mucin type)
- STX1A (syntaxin 1A)
- MVP (major vault protein)
- TGFBR2 (transforming growth factor beta receptor 2)
- SQSTM1 (sequestosome 1)
- FAM50A (family with sequence similarity 50 member A)
- TFF1 (trefoil factor 1)
- FHL2 (four and a half LIM domains 2)
- IGFBP3 (insulin like growth factor binding protein 3)
- GOLGA8A (golgin A8 family member A)
- IGFBP1 (insulin like growth factor binding protein 1)
- NT5E (5'-nucleotidase ecto)
- CCN2 (cellular communication network factor 2)
- CXCL8 (C-X-C motif chemokine ligand 8)
- NPC1 (NPC intracellular cholesterol transporter 1)
- F2RL1 (F2R like trypsin receptor 1)
- EGR1 (early growth response 1)
- RPL39L (ribosomal protein L39 like)

Down-regulated or lower (103):
AK4, AURKA, BIRC5, CA2, CCNA2, CD52, CDC20, CDC25A, CDC42, CDC6, CDH1, CDK1, CENPA, CEP55, CHEK2, CKS2, CLU, COL1A2, CSTA, CYB5A, CYCS, CYP51A1, DBF4, DBI, DDIT4,
DHCR24, DHRS2, EBP, ENPP2, EREG, EXT1, FABP5, FABP7, FANCG, FDFT1, FGFR3, FOXM1, GALNT3, GCH1, GINS1, GINS2, GJA1, GLIPR1, GLO1, GUCY1A1, H2AX, HILPDA, HLA-DPA1, HLA-DQA1, HMGCS1,
HMGN3, HPGD, HSDL2, IDI1, IGFBP7, IGL, JCHAIN, LAMP3, LGALS2, LIG1, LMNB1, MAD2L1, MAFB, MCAM, MCM4, MCM5, MELK, MKI67, MLLT11, MPC2, MSMO1, NEB, NEK2, NPY1R, PHGDH,
PLK1, PLP2, POLE2, PPP1R3C, RFC3, RGS1, RRM1, RRM2, S100A10, S100A7, SCD, SKP2, SPARCL1, SQLE, STC2, TMEM97, TMPO, TOP2A, TPSAB1, TPSB2, TPX2, TRIB3, TSPAN13, TUBA4A, UBE2C,
UNG, WNT5A, ZWINT

Gene set: LJP006 HEPG2 24H-WYE-125132-3.33
